Organism: Homo sapiens
Source: Harmonizome dataset DeepCoverMOA Drug Mechanisms of Action
Set type: drug perturbation
Association: gene-small molecule associations by differential expression of gene following small molecule perturbation
Measurement: protein expression by mass spectrometry

High expression (100):
- MYH13 (myosin heavy chain 13)
- GREB1 (growth regulating estrogen receptor binding 1)
- CAPN6 (calpain 6)
- KSR1 (kinase suppressor of ras 1)
- TRIM23 (tripartite motif containing 23)
- PIP4P1 (phosphatidylinositol-4,5-bisphosphate 4-phosphatase 1)
- KLHL20 (kelch like family member 20)
- C12orf60 (chromosome 12 open reading frame 60)
- CYP1A1 (cytochrome P450 family 1 subfamily A member 1)
- XBP1 (X-box binding protein 1)
- ALPK3 (alpha kinase 3)
- RIN3 (Ras and Rab interactor 3)
- ATG101 (autophagy related 101)
- ZIC2 (Zic family zinc finger 2)
- RGP1 (RGP1 partner of RAB6A GEF complex)
- C6orf141 (chromosome 6 open reading frame 141)
- EIF1AY (eukaryotic translation initiation factor 1A Y-linked)
- MID2 (midline 2)
- OXR1 (oxidation resistance 1)
- TRIM41 (tripartite motif containing 41)
- SPPL2A (signal peptide peptidase like 2A)
- MAFF (MAF bZIP transcription factor F)
- PAXX (PAXX non-homologous end joining factor)
- GALNT5 (polypeptide N-acetylgalactosaminyltransferase 5)
- ALAS1 (5'-aminolevulinate synthase 1)
- VPS37B (VPS37B subunit of ESCRT-I)
- GEMIN2 (gem nuclear organelle associated protein 2)
- PREX1 (phosphatidylinositol-3,4,5-trisphosphate dependent Rac exchange factor 1)
- SET (SET nuclear proto-oncogene)
- MT-CO1 (mitochondrially encoded cytochrome c oxidase I)
- DENND5A (DENN domain containing 5A)
- PRELID3B (PRELI domain containing 3B)
- CCPG1 (cell cycle progression 1)
- NOP10 (NOP10 ribonucleoprotein)
- RBBP4 (RB binding protein 4, chromatin remodeling factor)
- HRH1 (histamine receptor H1)
- SCLT1 (sodium channel and clathrin linker 1)
- WDR24 (WD repeat domain 24)
- BSG (basigin (Ok blood group))
- CENPE (centromere protein E)
- CHCHD2P9 (coiled-coil-helix-coiled-coil-helix domain containing 2 pseudogene 9)
- RAPH1 (Ras association (RalGDS/AF-6) and pleckstrin homology domains 1)
- RGS20 (regulator of G protein signaling 20)
- TMEM200A (transmembrane protein 200A)
- ZNF451 (zinc finger protein 451)
- RPGR (retinitis pigmentosa GTPase regulator)
- CELF1 (CUGBP Elav-like family member 1)
- ARHGAP17 (Rho GTPase activating protein 17)
- SRA1 (steroid receptor RNA activator 1)
- TNFRSF21 (TNF receptor superfamily member 21)
- SETMAR (SET and mariner transposase domain methyltransferase)
- TOP1MT (DNA topoisomerase I mitochondrial)
- SUCO (SUN domain containing ossification factor)
- EWSR1 (EWS RNA binding protein 1)
- PRELID1 (PRELI domain containing 1)
- VAV1 (vav guanine nucleotide exchange factor 1)
- NAP1L1 (nucleosome assembly protein 1 like 1)
- ZBTB47 (zinc finger and BTB domain containing 47)
- ASNSD1 (asparagine synthetase domain containing 1)
- DNAH9 (dynein axonemal heavy chain 9)
- ZNF76 (zinc finger protein 76)
- ITGAM (integrin subunit alpha M)
- HSPA8 (heat shock protein family A (Hsp70) member 8)
- ATXN7L3B (ataxin 7 like 3B)
- KLF4 (KLF transcription factor 4)
- RNF13 (ring finger protein 13)
- ZNF823 (zinc finger protein 823)
- BTBD8 (BTB domain containing 8)
- FKBP1A (FKBP prolyl isomerase 1A)
- NDUFA3 (NADH:ubiquinone oxidoreductase subunit A3)
- ADM (adrenomedullin)
- TMEM177 (transmembrane protein 177)
- MAST3 (microtubule associated serine/threonine kinase 3)
- NCOR1 (nuclear receptor corepressor 1)
- PIP5K1A (phosphatidylinositol-4-phosphate 5-kinase type 1 alpha)
- SPINT2 (serine peptidase inhibitor, Kunitz type 2)
- MAT1A (methionine adenosyltransferase 1A)
- METTL26 (methyltransferase like 26)
- CINP (cyclin dependent kinase 2 interacting protein)
- STC2 (stanniocalcin 2)
- JOSD1 (Josephin domain containing 1)
- RGL2 (ral guanine nucleotide dissociation stimulator like 2)
- ELK4 (ETS transcription factor ELK4)
- ZFP36L1 (ZFP36 like 1 zinc finger CCCH-type)
- SLC61A1 (solute carrier family 61 member 1)
- HMOX1 (heme oxygenase 1)
- CALU (calumenin)
- TNIP2 (TNFAIP3 interacting protein 2)
- BLVRA (biliverdin reductase A)
- MACF1 (microtubule actin crosslinking factor 1)
- GUK1 (guanylate kinase 1)
- SETD6 (SET domain containing 6, protein lysine methyltransferase)
- SRF (serum response factor)
- PEX1 (peroxisomal biogenesis factor 1)
- KICS2 (KICSTOR subunit 2)
- COL6A2 (collagen type VI alpha 2 chain)
- SMIM19 (small integral membrane protein 19)
- KIAA0753 (KIAA0753)
- AADAT (aminoadipate aminotransferase)
- ANKRD39 (ankyrin repeat domain 39)

Low expression (100):
- PTPMT1 (protein tyrosine phosphatase mitochondrial 1)
- FRMPD3 (FERM and PDZ domain containing 3)
- NCBP2AS2 (NCBP2 antisense 2 (head to head))
- CYP24A1 (cytochrome P450 family 24 subfamily A member 1)
- VCF1 (VCP nuclear cofactor family member 1)
- IFI30 (IFI30 lysosomal thiol reductase)
- FAM219A (family with sequence similarity 219 member A)
- COQ7 (coenzyme Q7, hydroxylase)
- SLC44A1 (solute carrier family 44 member 1)
- CSTF2 (cleavage stimulation factor subunit 2)
- CCDC85B (coiled-coil domain containing 85B)
- LYSMD3 (LysM domain containing 3)
- XTBD1 (XRN2 binding domain containing 1)
- ABRACL (ABRA C-terminal like)
- ZNF564 (zinc finger protein 564)
- ZNF320 (zinc finger protein 320)
- KLHL22 (kelch like family member 22)
- DNM1 (dynamin 1)
- IL6ST (interleukin 6 cytokine family signal transducer)
- BPTF (bromodomain PHD finger transcription factor)
- TCP11L1 (t-complex 11 like 1)
- NHP2 (NHP2 ribonucleoprotein)
- COQ6 (coenzyme Q6, monooxygenase)
- LMO4 (LIM domain only 4)
- SLC67A1 (solute carrier family 67 member 1)
- SNRPF (small nuclear ribonucleoprotein polypeptide F)
- SLC43A2 (solute carrier family 43 member 2)
- PHLDB3 (pleckstrin homology like domain family B member 3)
- DMAC2 (distal membrane arm assembly component 2)
- COX16 (cytochrome c oxidase assembly factor COX16)
- ACTBL2 (actin beta like 2)
- TMEM41B (transmembrane protein 41B)
- JPT1 (Jupiter microtubule associated homolog 1)
- BHMT (betaine--homocysteine S-methyltransferase)
- ZNF302 (zinc finger protein 302)
- TMX4 (thioredoxin related transmembrane protein 4)
- PTMA (prothymosin alpha)
- DBI (diazepam binding inhibitor, acyl-CoA binding protein)
- RTN4R (reticulon 4 receptor)
- TLCD4 (TLC domain containing 4)
- WASHC3 (WASH complex subunit 3)
- EMC10 (ER membrane protein complex subunit 10)
- PRODH (proline dehydrogenase 1)
- ATXN3 (ataxin 3)
- ELOVL6 (ELOVL fatty acid elongase 6)
- PCMTD1 (protein-L-isoaspartate (D-aspartate) O-methyltransferase domain containing 1)
- PHF1 (PHD finger protein 1)
- MRPL12 (mitochondrial ribosomal protein L12)
- PPP1R2B (PPP1R2 family member B)
- ONECUT3 (one cut homeobox 3)
- NEB (nebulin)
- CNNM1 (cyclin and CBS domain divalent metal cation transport mediator 1)
- PER2 (period circadian regulator 2)
- PHYH (phytanoyl-CoA 2-hydroxylase)
- TMEM102 (transmembrane protein 102)
- CAPZB (capping actin protein of muscle Z-line subunit beta)
- ZNF808 (zinc finger protein 808)
- TIMM9 (translocase of inner mitochondrial membrane 9)
- PTPRU (protein tyrosine phosphatase receptor type U)
- CETN1 (centrin 1)
- SKIL (SKI like proto-oncogene)
- PTTG1IP (PTTG1 interacting protein)
- SLC37A4 (solute carrier family 37 member 4)
- GGACT (gamma-glutamylamine cyclotransferase)
- COQ5 (coenzyme Q5, methyltransferase)
- PLA2G12A (phospholipase A2 group XIIA)
- TSPAN3 (tetraspanin 3)
- FBXW7 (F-box and WD repeat domain containing 7)
- UCK1 (uridine-cytidine kinase 1)
- HSP90AB3P (heat shock protein 90 alpha family class B member 3, pseudogene)
- HMGN5 (high mobility group nucleosome binding domain 5)
- UBL5 (ubiquitin like 5)
- LRP10 (LDL receptor related protein 10)
- H3C1 (H3 clustered histone 1)
- NDUFS8 (NADH:ubiquinone oxidoreductase core subunit S8)
- TMEM126B (transmembrane protein 126B)
- PMS2 (PMS1 homolog 2, mismatch repair system component)
- COQ3 (coenzyme Q3, methyltransferase)
- SH3BP2 (SH3 domain binding protein 2)
- ITFG1 (integrin alpha FG-GAP repeat containing 1)
- PTMS (parathymosin)
- CYB5A (cytochrome b5 type A)
- ACSF2 (acyl-CoA synthetase family member 2)
- SUPT7L (SPT7 like, STAGA complex subunit gamma)
- NMNAT3 (nicotinamide nucleotide adenylyltransferase 3)
- SENP8 (SUMO peptidase family member, NEDD8 specific)
- IKBKG (inhibitor of nuclear factor kappa B kinase regulatory subunit gamma)
- RNF5 (ring finger protein 5)
- UFC1 (ubiquitin-fold modifier conjugating enzyme 1)
- MITD1 (microtubule interacting and trafficking domain containing 1)
- NDUFA9 (NADH:ubiquinone oxidoreductase subunit A9)
- RTL6 (retrotransposon Gag like 6)
- HMGCR (3-hydroxy-3-methylglutaryl-CoA reductase)
- GINS4 (GINS complex subunit 4)
- ONECUT2 (one cut homeobox 2)
- ADAM22 (ADAM metallopeptidase domain 22)
- CRBN (cereblon)
- INAVA (innate immunity activator)
- PDK2 (pyruvate dehydrogenase kinase 2)
- NDUFS5 (NADH:ubiquinone oxidoreductase subunit S5)

Set: STK869906
Link: https://pubchem.ncbi.nlm.nih.gov/compound/828421
